Organism: Homo sapiens
Source: Harmonizome dataset LINCS L1000 CMAP Signatures of Differentially Expressed Genes for Small Molecules
Set type: small molecule perturbation
Association: gene-small molecule associations by differential expression of gene following small molecule perturbation
Measurement: gene expression by L1000 assay

Increased expression (188):
SLC35E2B, COL1A1, CCL5, ENO2, FAXDC2, NDRG1, NUCB2, RND3, HSPH1, CD163, KLHDC10, VEGFA, OSER1, BNIP3L, CPD, CCDC28A, USP3, S100A4, LETMD1, BTG1, IGHM, AFF1, SCPEP1, PHF8, FAM13A,
CCNG2, PDCD4, GPX3, TNFSF10, ROBO1, MXI1, NPTX2, CDH1, GABARAPL1, MBOAT7, PRSS8, KLHL24, SLC38A2, HOOK2, C1QA, GLRX, HSPA1A, HOXA5, EPAS1, COL4A5, P4HA1, KDM5B, SERINC1, IFI16, HSPA6,
MKRN1, AKAP9, FXR1, PFKM, MAGEA6, CGA, VTCN1, PEG10, ERBB2, IGFBP3, SF3B1, HSP90B1, NEDD4L, CALCOCO1, VPS28, PIK3IP1, HMGCR, CDH3, COL3A1, STOM, GPC3, SGK1, PERP, CDK19, PNRC1,
DAB2, THSD7A, BCAM, ABCC5, SKAP2, WFDC2, HSPD1, RAB9A, GOLGB1, ABHD4, EIF4B, YPEL5, ATP1B1, ADAM10, BBX, RAB17, ACKR3, HERPUD1, QPRT, EGFL6, VGLL4, 1060P11.3, IGLV2-23, CCNG1, SEC11A,
CCN2, DDIT4, SGCE, DNAJB9, HSD17B11, TMBIM6, HMGCS1, TMEM41B, CITED2, SEL1L, COL2A1, SDCBP, IGL, PIK3R3, LPIN2, ELF5, AKR1C2, STC1, EHF, ADI1, GLUL, TFPI2, MLLT11, COBL, PDIA3,
EFCAB14, FN1, CRYZ, BAZ2B, PIR, AKR1C1, PBXIP1, SNHG32, IRS2, HEY1, GPNMB, RFX5, CAMK2N1, ATP9A, CXCR4, HBP1, CD46, SCGB1A1, BRD8, COL9A2, ST13, SAT1, TXNIP, EPCAM, SCNN1A,
INSIG2, GOLPH3L, TSPAN1, UBXN7, SLC11A2, SC5D, RNASE1, WIPI1, CBLB, FOXJ3, SULT1A1, HSPA4L, MAGEA3, APOD, TFPI, IGBP1, ME1, FOXO4, GATA2, KDM3A, HSBP1, RPS11, CYFIP2, TBL1X, IGF2BP3,
HLA-E, MKNK2, MAOA, LOC100272216, TCIM, PTOV1, P4HA2, C1QB, FEM1B, BTN3A2, RARRES1, BTN3A3, PAN2

Decreased expression (177):
RBBP8, LAGE3, NXT1, SERPINB5, MCM4, TIAM1, NHP2, MCM5, PTX3, PDSS1, MMP7, ICAM3, S100A8, AMDHD2, NPM3, AIMP2, CDC45, RRS1, DNMT3B, ASF1B, DTL, JPT1, CXCL14, FAR2, SMAD3,
PRKD3, KLF4, KRT17, UPP1, MCM10, TYRP1, PYCR1, CDC6, CCNE2, MCM2, PRIM1, S100A2, C1orf116, DDX21, DSCC1, SPRED2, UCHL3, CENPU, CDCA4, S100A9, F2RL1, MTHFD1, POLR1G, PHLDA1, EMG1,
PAFAH1B3, BHLHE41, EREG, KRT6B, TAGLN, KRT16, CBR3, EXOSC2, LOXL1, SPP1, PDGFRA, MYBL2, PRR7, PPA1, GJA1, METRN, LSM7, CKLF, MYH11, MRTO4, NAA15, EMP1, SDC1, TIMM8B, PPIF,
YWHAH, NOLC1, CCDC85B, NME1, MPO, SCRG1, GART, ACOT7, FAH, PXMP2, ADISSP, PCNA, RUFY3, SNRNP25, DHFR, CD200, HNRNPAB, FAM216A, RUNX1, PNP, DESI1, SIGMAR1, SERPINA1, MCM3, TFF1,
UBE2E3, RPIA, DCTPP1, ODC1, SRM, MRPS12, INPP4B, TUBB2A, TUBG1, TUBA4A, SERPINE2, FLG, RANBP1, SRSF7, MRPL12, PAQR4, DLC1, FEN1, F12, SLC5A6, EGR3, MCM6, EFS, GINS2, S100A7,
IPO4, AGT, FABP5, ID1, AREG, NOP56, GARS1, GINS1, DACT1, EIF4EBP1, ENO1, KANK1, TM4SF1, PAK1IP1, LGALS4, FCN1, ABLIM1, DNPH1, DONSON, TIPIN, MYC, SFN, BOP1, POLE2, MELK,
RRM2, TSEN2, KRT23, NRIP1, CLTB, OAT, HOPX, RXYLT1, TMEM109, RAC2, TLCD3A, NOP16, KLF6, ACTN1, CCND1, TXNDC9, MAP3K5, PHLDA2, JAG1, BRCA1, ANXA5, MRPL15, CDC25A, CA2, THBS1,
GALE, FHL1

Set: BRD-A19500257_geldanamycin_MCF7_24_h_1.11_um
